Zfp423 Multiciliogenesis Hindbrain Choroid GSE160300 1
Mus musculus, Enrichr library RNAseq Automatic GEO Signatures Mouse

Study: GSE160300
Set type: genes differentially expressed between conditions of a GEO RNA-seq study

Up-regulated or higher (250):
Pdgfra, Wfdc1, Cbln1, Six2, Gpr26, Gnal, Pygl, Oxtr, Bmper, Lgi1, Pla2g7, Trh, Gng4, Trim62, Upk3bl, Pmaip1, Brme1, Coro2b, Tspan7, Slitrk1, Ca3, Trim25, Pcolce2, Rimbp2, Cacna1i,
Rgs7, Bend7, Syt13, Tspear, Cmtm2a, Zfp813-ps, Mstn, Tmem121b, Zcchc24, Brms1l, Synj2, Ddc, Lrrc3, Zbtb46, Rnf135, Phf13, Irf1, Ndrg1, Wnt2b, Sirpa, Ciapin1, Itga8, Gm15784, Chst2, Plekhh1,
Gm10135, Adgrl4, Slc13a4, Tmc7, Hs3st2, Trim36, Slc7a7, Garre1, Nmnat2, Grin2c, Gm8113, Plcg2, Igdcc4, Rpgrip1l, Cnnm1, Emp2, Heatr3, Kcnmb1, Itm2a, Nkx1-2, Srpx, Pnrc1, Cdh13, Bcas1, Gm7785,
P3h2, Hivep2, Stk32a, Prkd1, Abcc9, Pdzd4, Rbm24, Elmod1, Wdr86, Cxxc5, R3hdml, Aff3, Chst3, Kctd12, Robo1, TMEM28, Pxdn, Hip1, Tead4, Galnt15, Epb41l4b, Piezo2, Gm8935, Gab1, Gfpt2,
Napsa, Plpp4, Rasgrp2, Gpr4, Asic1, Crlf1, Irs4, Trpc1, Insyn2a, Pde8a, Cbs, Fxyd3, Lpar1, Gm14421, Nid1, Ninl, Nr4a3, Mmp25, Brd7, Pvr, Fhl2, Pdgfa, Myo6, Tex16, Naalad2,
5730480H06Rik, Wnt8a, Glis1, Litaf, Tbx1, Clmn, Soat1, Btg3, Sptbn2, Gab2, Tgfbi, Ntng2, Odad2, Peak1, Flnc, Epha8, Plekha2, Adamts20, Dmrta1, Podn, Asb13, Foxd1, Sncaip, Srgn, Dab1, Gm15421,
Sez6l, Rtl8a, D630003M21Rik, Slitrk2, A530064D06RIK, Ngfr, Irak3, Cpne5, Adcy5, Mbp, Mcam, Cnksr2, Satb2, Dzip1, Prokr1, Irx5, Ccdc24, Rasgrp3, Rbp1, Caln1, Styx, Smtnl2, Vwce, Cdh6, Apoe,
F2r, Atp1b2, Fut4, Coch, Hmga1b, Rflna, Ca10, Ptpn6, Necab2, Rin3, Grem1, 1700013H16Rik, Stum, Ebf4, Ccdc136, Kcnj12, Coxfa4l2, Cpped1, Des, Gyg1, B3galt5, Cabp7, Gm15703, Tle1, Foxc2,
Tm6sf1, Pof1b, Pgf, Smyd3, Wnt3, St8sia3, Ano1, Bhmt2, Epha2, Lgi2, Garem2, Gm3055, Unc5d, Mxra8, Hcn1, Nptx2, Zfp423, Atp11a, Emilin2, Pitpnm1, Poglut3, Fgf13, Samd4, Nrp2, Lbp,
Gm37988, Pax9, Usp22, Zdhhc2, Igsf23, Igfbp7, Gdf10, Kcna2, B3gnt2, Magi3, Zfp459, Irx4, Stac2, Bmp5, Elk3, Kcnh8, Arrb1, Ampd3, Slc38a8, Chst1, Notum, Six1, Cd276, Rtl8b

Down-regulated or lower (250):
1700048O20Rik, 4933430I17Rik, A430005L14Rik, A730049H05Rik, Abcc3, AC139131.1, Ackr3, Acp5, Acta2, Actn3, Adamts8, Agfg2, Ahnak, Aifm3, Ak1, Akap12, Alas2, Anxa6, Ap3m2, Hap1, Arhgef19, Arl4c, Art4, Barhl1, Bmp6,
Cacna1c, Calb2, Casz1, Ccdc181, Ccdc184, Ccdc40, Ccn4, Ccno, Celf6, Cers4, Chst14, Clcf1, Clgn, Cnih2, Cntnap2, Col1a1, Col1a2, Col4a5, Col6a1, Col6a2, Col6a3, Cp, Cpa2, Cpm, Csmd2,
Cyb561, Cyp46a1, Dhx32, Dkk2, Dlx1, Dmrtb1, Dnaaf3, Dnase2a, Dock3, Dpf3, Dusp14, Duxbl1, Echdc2, Ecm2, Efcc1, Eno2, Ephx1, Epm2a, Esyt1, Etnk2, Ezr, Fabp5, Fam131a, Fcer2a, Fgf15,
Fgfbp1, Fgfr2, Fhad1, Fto, Garin5a, Gask1a, Gata3os, Gcdh, Gm10288, Gm11578, Gm12346, Gm13135, Gm15304, Gm15387, Gm15459, Gm17455, Gm2810, Gm3650, Gm37108, Gm5558, Gm5643, Gm7336, Gm7899, Gm8116, Gm973,
Gmnc, Gnb5, Gprc5b, Gstt1, Gxylt2, Gypc, H2-K1, Hbb-bh1, Hbb-y, Hbq1b, Hcls1, Hjv, Hmgcs2, Il11ra1, IL1F9, Impdh2-ps, Kbtbd13, Kcna6, Kcnh2, Kel, Kif1a, Kirrel2, Klhl8, Krt23, Lars2,
Lmtk3, Lmx1a, Lonrf3, Lpcat2, Lrrc23, Lypd6b, Lyrm9, Mafb, Map1a, Mapk10, Mapk11, Mapk12, Mapk8ip2, Marveld1, Mfsd2a, Mgarp, Mkrn1, Mlc1, Moap1, Mrap, Mri1, Msx2, Msx3, Mycl, Myh7b,
Nes, Nfam1, Nfe2, Nkd1, Nkiras2, Tec, Nsg1, Ntrk2, Odad1, Olig3, Ooep, Oprl1, Orai2, P3h3, Pacc1, Palm3, Panx2, Paqr4, Parp3, Pccb, Pgm2, Phospho1, Pik3cd, Plaat3, Plekhb1,
Plppr3, Pnpo, Pou2f2, Ppp1ccb, Ppp1r1a, Prdm6, Prph, Prr36, Ptpn5, Rab15, Rab31, Rad23a, Rbm47, Rem2, Rftn1, Rhd, Rims3, Rnd1, Rnd2, Rnf150, Rnf157, Rnf182, RP24-545I11.1, Rpia, Rps15a,
Rspo1, Rtbdn, Rxrg, Scn2b, Sec16b, Sez6, Sh3rf2, Slc25a4, Slc26a9, Slc4a1, Slc66a2, Slc67a2, Slc7a1, Smad9, Smarca5-ps, Smpdl3b, Sobp, Sord, Spta1, Sult4a1, Sybu, Syce2, Tas1r3, Tbc1d10c, Tbca,
Tdrkh, Tecr, Tent5c, Tfap2e, Thra, Tmem200c, Tnc, Tnip2, Tpd52l1, Tpm3-rs7, Trib3, Trim10, Trmt112-ps2, Trp73, Unc13b, Vsig10, Vtn, Wdr83, Wnt1, Wnt2, Wnt9a, Zcchc18, Zfp663, Zfp781b, Zkscan14
